Gene list: CPC003 HA1E 24H-biperiden hydrochloride-10.0
Species: Homo sapiens
Database: Enrichr library LINCS L1000 Chem Pert
Set type: genes differentially expressed after treatment with a drug or compound
Resource: https://clue.io/

Up-regulated or higher (108):
- CDC14A (cell division cycle 14A)
- KCNJ12 (potassium inwardly rectifying channel subfamily J member 12)
- FXYD7 (FXYD domain containing ion transport regulator 7)
- CAPG (capping actin protein, gelsolin like)
- ZCCHC24 (zinc finger CCHC-type containing 24)
- OASL (2'-5'-oligoadenylate synthetase like)
- NPBWR2 (neuropeptides B and W receptor 2)
- MTMR4 (myotubularin related protein 4)
- NRIP3 (nuclear receptor interacting protein 3)
- IL16 (interleukin 16)
- EIF3G (eukaryotic translation initiation factor 3 subunit G)
- UBR7 (ubiquitin protein ligase E3 component n-recognin 7)
- LMO4 (LIM domain only 4)
- SYNRG (synergin gamma)
- CXCL2 (C-X-C motif chemokine ligand 2)
- TBX10 (T-box transcription factor 10)
- MVB12B (multivesicular body subunit 12B)
- PRY (PTPN13 like Y-linked)
- TBC1D1 (TBC1 domain family member 1)
- ZNHIT2 (zinc finger HIT-type containing 2)
- PRPF18 (pre-mRNA processing factor 18)
- WDR7 (WD repeat domain 7)
- LGR4 (leucine rich repeat containing G protein-coupled receptor 4)
- CEBPZ (CCAAT enhancer binding protein zeta)
- KRT4 (keratin 4)
- ABCA1 (ATP binding cassette subfamily A member 1)
- PTMA (prothymosin alpha)
- NR4A2 (nuclear receptor subfamily 4 group A member 2)
- ETF1 (eukaryotic translation termination factor 1)
- NASP (nuclear autoantigenic sperm protein)
- P2RY13 (purinergic receptor P2Y13)
- H2BC8 (H2B clustered histone 8)
- DDX31 (DEAD-box helicase 31)
- XPNPEP1 (X-prolyl aminopeptidase 1)
- TOMM34 (translocase of outer mitochondrial membrane 34)
- LAMP2 (lysosome associated membrane protein 2)
- IREB2 (iron responsive element binding protein 2)
- SEC63 (SEC63 protein translocation regulator)
- PUS7L (pseudouridine synthase 7 like)
- SOS2 (SOS Ras/Rho guanine nucleotide exchange factor 2)
- KHDRBS3 (KH RNA binding domain containing, signal transduction associated 3)
- IPO7 (importin 7)
- GABBR2 (gamma-aminobutyric acid type B receptor subunit 2)
- PPFIBP2 (PPFIB scaffold protein 2)
- MAU2 (MAU2 sister chromatid cohesion factor)
- CPD (carboxypeptidase D)
- FOXM1 (forkhead box M1)
- FASTKD5 (FASTK mitochondrial RNA regulator 5)
- KIF22 (kinesin family member 22)
- MOG (myelin oligodendrocyte glycoprotein)
- LOC100508797
- BTBD8 (BTB domain containing 8)
- PTPRC (protein tyrosine phosphatase receptor type C)
- EPHX2 (epoxide hydrolase 2)
- SNX11 (sorting nexin 11)
- DNMT1 (DNA methyltransferase 1)
- HUS1 (HUS1 checkpoint clamp component)
- TJAP1 (tight junction associated protein 1)
- PNP (purine nucleoside phosphorylase)
- PRR16 (proline rich 16)
- WASHC3 (WASH complex subunit 3)
- KAT7 (lysine acetyltransferase 7)
- KATNA1 (katanin catalytic subunit A1)
- TXNRD1 (thioredoxin reductase 1)
- MAPK14 (mitogen-activated protein kinase 14)
- KIAA0509
- TAPBPL (TAP binding protein like)
- CAD (carbamoyl-phosphate synthetase 2, aspartate transcarbamylase, and dihydroorotase)
- SFRP1 (secreted frizzled related protein 1)
- IL22RA1 (interleukin 22 receptor subunit alpha 1)
- ARSD (arylsulfatase D)
- ACTL7A (actin like 7A)
- RPAIN (RPA interacting protein)
- CAST (calpastatin)
- IDS (iduronate 2-sulfatase)
- CEP76 (centrosomal protein 76)
- PPP6R1 (protein phosphatase 6 regulatory subunit 1)
- ZNHIT6 (zinc finger HIT-type containing 6)
- PCSK2 (proprotein convertase subtilisin/kexin type 2)
- LHX1 (LIM homeobox 1)
- RGS9 (regulator of G protein signaling 9)
- MAB21L1 (mab-21 like 1)
- ENDOU (endonuclease, poly(U) specific)
- ZNF783 (zinc finger protein 783)
- ITGA2B (integrin subunit alpha 2b)
- OSBPL7 (oxysterol binding protein like 7)
- ITCH (itchy E3 ubiquitin protein ligase)
- DYNC1LI2 (dynein cytoplasmic 1 light intermediate chain 2)
- LMNB2 (lamin B2)
- CDH3 (cadherin 3)
- GCLC (glutamate-cysteine ligase catalytic subunit)
- ARHGEF12 (Rho guanine nucleotide exchange factor 12)
- NPRL3 (NPR3 like, GATOR1 complex subunit)
- IER3 (immediate early response 3)
- IGHMBP2 (immunoglobulin mu DNA binding protein 2)
- PMP22 (peripheral myelin protein 22)
- NRXN2 (neurexin 2)
- CYP2E1 (cytochrome P450 family 2 subfamily E member 1)
- TLE4 (TLE family member 4, transcriptional corepressor)
- RNF167 (ring finger protein 167)
- IMPG1 (interphotoreceptor matrix proteoglycan 1)
- HUNK (hormonally up-regulated Neu-associated kinase)
- BNIP3 (BCL2 interacting protein 3)
- YME1L1 (YME1 like 1 ATPase)
- RBKS (ribokinase)
- MPP3 (MAGUK p55 scaffold protein 3)
- TCEAL4 (transcription elongation factor A like 4)
- INO80B (INO80 complex subunit B)

Down-regulated or lower (46):
- PTGS1 (prostaglandin-endoperoxide synthase 1)
- ATF4 (activating transcription factor 4)
- CIB2 (calcium and integrin binding family member 2)
- EHMT1 (euchromatic histone lysine methyltransferase 1)
- TNFRSF4 (TNF receptor superfamily member 4)
- ADSS2 (adenylosuccinate synthase 2)
- CGREF1 (cell growth regulator with EF-hand domain 1)
- CHRNA6 (cholinergic receptor nicotinic alpha 6 subunit)
- BABAM2 (BRISC and BRCA1 A complex member 2)
- PPP2R3C (protein phosphatase 2 regulatory subunit B''gamma)
- CCL5 (C-C motif chemokine ligand 5)
- BLOC1S1 (biogenesis of lysosomal organelles complex 1 subunit 1)
- DNAJC4 (DnaJ heat shock protein family (Hsp40) member C4)
- SIRT5 (sirtuin 5)
- BLNK (B cell linker)
- DOK4 (docking protein 4)
- PRB1 (proline rich protein BstNI subfamily 1)
- DPYD (dihydropyrimidine dehydrogenase)
- PVRIG (PVR related immunoglobulin domain containing)
- ATP9A (ATPase phospholipid transporting 9A)
- ELK1 (ETS transcription factor ELK1)
- COL8A1 (collagen type VIII alpha 1 chain)
- DEPDC5 (DEP domain containing 5, GATOR1 subcomplex subunit)
- C6orf62 (chromosome 6 open reading frame 62)
- KDELR2 (KDEL endoplasmic reticulum protein retention receptor 2)
- ATXN7L1 (ataxin 7 like 1)
- CYP2A7 (cytochrome P450 family 2 subfamily A member 7)
- ADCY2 (adenylate cyclase 2)
- ABHD2 (abhydrolase domain containing 2, acylglycerol lipase)
- KCNJ5 (potassium inwardly rectifying channel subfamily J member 5)
- CCDC33 (coiled-coil domain containing 33)
- SGCB (sarcoglycan beta)
- BBX (BBX high mobility group box domain containing)
- HHEX (hematopoietically expressed homeobox)
- AP4E1 (adaptor related protein complex 4 subunit epsilon 1)
- EPHA7 (EPH receptor A7)
- CD47 (CD47 molecule)
- BRD4 (bromodomain containing 4)
- DHRS2 (dehydrogenase/reductase 2)
- DSCR4 (Down syndrome critical region 4)
- ARFIP2 (ARF interacting protein 2)
- NALF2 (NALCN channel auxiliary factor 2)
- CLEC4M (C-type lectin domain family 4 member M)
- PUM2 (pumilio RNA binding family member 2)
- TBC1D31 (TBC1 domain family member 31)
- CLDN7 (claudin 7)
